Gene set: GSE189219 0 V 1 DEXTRAN MOUSE
Species: Mus musculus
Database: Enrichr library RummaGEO DrugPerturbations 2025
Study: GSE189219
Set type: genes differentially expressed after treatment with a drug or compound
Resource: https://rummageo.com/

Up-regulated or higher (36):
Bend3, Bloc1s3, Cacnb2, Ccdc60, Cd37, Cep89, Crcp, Cspg4, Dmap1, Evl, Fzd4, Hlx, Hps4, Hs1bp3, Ighmbp2, Kbtbd3, Knstrn, Med7, Mrpl3, Mrps25, Napa, P4ha3, Pitpnm2, Rasa4, Ripk3,
Sbk1, Scly, Slc39a3, Spock2, Syt1, Tppp, Usp21, Yrdc, Zfp90, Zmat1, ZNG1A

Down-regulated or lower (35):
- Klhl11 (kelch-like 11)
- H2ac4 (H2A clustered histone 4)
- Zbtb47 (zinc finger and BTB domain containing 47)
- Hsd17b10 (hydroxysteroid (17-beta) dehydrogenase 10)
- Adgrg6 (adhesion G protein-coupled receptor G6)
- Prr5 (proline rich 5 (renal))
- Bmp2 (bone morphogenetic protein 2)
- Cspg5 (chondroitin sulfate proteoglycan 5)
- Tmem65 (transmembrane protein 65)
- Lsm4 (LSM4 homolog, U6 small nuclear RNA and mRNA degradation associated)
- Rcan3 (regulator of calcineurin 3)
- Dcun1d2 (defective in cullin neddylation 1 domain containing 2)
- Rp9 (retinitis pigmentosa 9 (human))
- Lsamp (limbic system-associated membrane protein)
- Lsm14b (LSM family member 14B)
- Dhodh (dihydroorotate dehydrogenase)
- Grem2 (gremlin 2, DAN family BMP antagonist)
- ZNF25
- Or5i1 (olfactory receptor family 5 subfamily I member 1)
- Trim50 (tripartite motif-containing 50)
- Ctr9 (CTR9 homolog, Paf1/RNA polymerase II complex component)
- Vwce (von Willebrand factor C and EGF domains)
- Nup133 (nucleoporin 133)
- Pop5 (processing of precursor 5, ribonuclease P/MRP family (S. cerevisiae))
- Pcgf2 (polycomb group ring finger 2)
- Efna1 (ephrin A1)
- Fkrp (fukutin related protein)
- Cdc7 (cell division cycle 7)
- Nkx1-2 (NK1 homeobox 2)
- Aldh9a1 (aldehyde dehydrogenase 9, subfamily A1)
- Gnl2 (guanine nucleotide binding protein nucleolar 2)
- Wdr6 (WD repeat domain 6)
- Mrrf (mitochondrial ribosome recycling factor)
- Mthfd1l (methylenetetrahydrofolate dehydrogenase (NADP+ dependent) 1-like)
- Tchp (trichoplein, keratin filament binding)
